CLIC2
Homo sapiens, Harmonizome dataset LINCS L1000 CMAP CRISPR Knockout Consensus Signatures

chloride intracellular channel 2. This gene encodes a chloride intracellular channel protein. Chloride channels are a diverse group of proteins that regulate fundamental cellular processes including stabilization of cell membrane potential, transepithelial transport, maintenance of intracellular pH, and regulation of cell volume. This protein may play a role in inhibiting the function of ryanodine receptor 2. A mutation in this gene is the cause of X-linked mental retardation-32. [provided by RefSeq, Aug 2013] (NCBI Entrez Gene Database, 1193)

Link: https://ncbi.nlm.nih.gov/gene/1193
Set type: gene perturbation
Association: gene-gene associations by differential expression of gene A following perturbation of gene B
Measurement: gene expression by L1000 assay

Increased expression (250):
CXCL8, COG7, LCN2, SLPI, TNFSF10, TCN1, S100A9, CSTA, GABRP, MMP7, THBS1, LTF, MUC5AC, AKAP12, CYP1B1, PDZK1IP1, BAMBI, IFIT3, IFI44L, IL1RN, FXYD3, MT1H, S100P, NQO1, IFI27,
DEFB1, ALDH1A3, ACTA2, TM4SF1, CARMIL1, DDX11, DCN, BCL2A1, ANXA1, WASHC4, KRT5, ADO, MT1HL1, C5AR1, MUC5B, CCNA1, S100A8, MT1F, TFPI, KLK10, KYNU, HS2ST1, CCL20, OAS2, CXCL5,
PITX3, SAT1, FAM171A1, F3, FABP5, MT1E, IFI6, HERC6, PI3, CXCL1, LY96, MT2A, AK4, BPIFA1, TRIM29, RNASET2, ELF3, TMC5, S100A7, MX1, HOMER1, SRGN, MT1X, RGS4, TSPAN8,
C1S, EGR2, ASXL2, KRT15, MX2, MT1G, CLDN10, OPTN, KCTD12, STEAP1, TACSTD2, NFATC3, FN1, SLC6A14, WWC1, SOAT1, ALDH3B1, TIMM22, PTPRN2, SOX9, IFIT1, DOCK4, RARRES1, GPR65, CFI,
PTGES, MYBPC1, STATH, ALOX5AP, CCN2, GCNT3, LMCD1, RRAGD, TPM4, ENC1, ISG20, MAFF, ROBO1, IFI44, CHI3L1, CDC42SE1, RSAD2, TXLNA, PPM1H, IL6ST, SH3GLB1, FPR1, SERPINF1, ABLIM1, PLEKHB1,
NCF2, MARCKSL1, SERPINB2, IFIH1, MSMB, BICC1, GMDS, CHI3L2, SERPINA3, SRPX, THBS2, PADI2, TGM2, GOLM1, KDM5A, CDKN1A, LXN, TGFA, ABHD4, MLF1, CLEC2B, ARHGEF6, OASL, ANXA2P2, PLIN3,
PRKCQ, IFRD2, PCSK1N, PNMA2, AQP9, NPIPB3, IRS2, KLK6, MICB, LBH, GNS, TSPO, GCA, DOK5, NEBL, ID4, VCAN, FCGR3B, DPYD, SSR3, CSRP3, ATF3, TRIB2, TUBB2A, GAS1,
ARHGAP26, SLC7A11, STXBP2, PHACTR4, CTNNB1, ADAM10, CHPT1, COL6A3, SRPX2, PLGRKT, LCP1, RAP1B, SERPINB1, ICAM2, CTBS, XAF1, ZMAT3, ISG15, PDZD8, CRABP1, PEG3, DRC9, PROM1, HERC5, F2R,
TSPAN31, CSGALNACT1, JPT1, PITX1, IKBKE, LYPD1, MSR1, BTBD1, NUDT4, GDI2, ITGAM, TESC, SOBP, AQP3, B4GALT5, LAMC2, GALNT1, USP18, KRT6A, ABCA1, IL17RB, MFAP3L, MCUB, TNF, KRT14,
TSPAN1, CYBB, RGS10, TNIP1, RIPK2, CYP51A1, OSBPL9, TBX2, RELN, CCDC6, SELL, TBC1D4, CRELD2, SMS, FLNA, GOLT1B, P4HA2, PLAUR, VNN2, IFIT5, LMO2, GASK1B, BCL3, GADD45B, STAC

Decreased expression (250):
MAP7, SPRED2, PCP4, RGS5, ENPP2, FIS1, NUDT9, GRIA2, KRT20, PCK1, SLC6A8, FAM13A, PYGL, CXCL9, CPB1, SLC38A1, ADIRF, PLPP1, PNN, TARDBP, SLC26A3, TSPAN13, GNA11, SI, APOLD1,
CLU, UGT2B17, NIT1, RAD23B, PRDX2, SLC29A1, PLXNA2, LMO3, APLP2, CACNA2D2, SLC3A1, ENPEP, SLCO4A1, CCN3, CTSZ, TENT4A, REEP1, PAN2, KCNK3, MET, DEPTOR, FGFR3, HMGB1, BMP2, LIN28A,
TRAF5, FBN2, POLG2, TAF15, KANK2, TRMT11, BMP4, ACADVL, KIF20A, SELENOP, COXFA4L2, PLAAT3, IMPA2, SLC39A6, ANGPTL4, AUTS2, SEPTIN10, FASN, FABP6, ADCY1, ID2, HNRNPH3, CXCL14, RBM34, SEMA6A,
OLFM1, REG3A, MEP1A, PCSK1, NPTX2, KANK1, GCG, FABP1, USO1, ID1, FBXO21, LRP2, UTP3, ACTC1, DSTN, GSTA1, MAP3K5, L1CAM, CTSV, MAT2A, LTBP4, ZBTB18, ADGRF5, PDZK1, RRAGA,
CGA, INA, MAEA, NAA15, SKP2, LAMA5, SMTN, HOXC6, TCF7L1, MYBL1, JCHAIN, BTBD3, NETO2, MPRIP, CEBPA, DCPH1, SPINK2, TNK2, PCCA, HILPDA, IGFBP2, CAV1, DAAM2, ARHGAP29, MYO5C,
COMP, CD1E, ESPL1, EREG, CRLF1, TPD52, PTGS2, GRB14, APMAP, SLC7A8, PRKCZ, JAM3, FBXO11, DEFA5, RAD23A, CCS, ZBED5, DKFZP586I1420, ZNF395, TACC3, PRELID3B, ROCK2, PCGF3, NBPF10, COL4A3,
XIC, CD9, CHKB, HMGB3, SPC25, EGLN3, AREG, HEBP2, ANKS1A, SPRY4, HAPLN1, NOVA1, PMM2, ABCB6, PWP2, MYO1D, TMEM106C, TMSB15A, RTL8C, CD99, DESI1, BCAP31, MPZL2, DHRS2, BLNK,
TMEM176B, RNF167, OBSL1, SKIC2, CBX6, EFHD1, CLCA1, FOXE1, HSPB1, TMT1A, DNASE1L3, PI4KA, FBXO5, NDUFB4, RMND5A, DOCK9, MTCL1, KDR, CA4, STC1, CLIC3, GPA33, MUC2, RPS6KA5, CSPG4,
PNLIPRP2, OLFM4, NDC80, RAMP3, EFHD2, SLC27A6, TIMM13, MAN1A2, SLC37A4, CST3, PFDN2, HELLS, LUC7L3, KLHL23, NECTIN3, RBPMS, FBXL5, CNPY2, MMP2, DHFR, NEAT1, RUFY3, NELFA, CERK, TAC1,
ESR1, CYP2J2, LDOC1, PTPN3, SLBP, CLCA2, MATN2, CD40, DACH1, NANOG, MYH3, IGFBP5, BCAT2, SMARCC2, E2F2, METTL3, HOXB6, GABRE, TIMELESS, CHGB, PBX3, LIMA1, ANKRD10, CD81, DGS2
